BRD-K67868012_PI-103_HS578T_3_h_3.33_um
Homo sapiens, Harmonizome dataset LINCS L1000 CMAP Signatures of Differentially Expressed Genes for Small Molecules

Set type: small molecule perturbation
Association: gene-small molecule associations by differential expression of gene following small molecule perturbation
Measurement: gene expression by L1000 assay

Increased expression (48):
1060P11.3, ADAMTS5, ADD3, ANKRD36B, BPGM, CBLB, CCNG2, CDC42, CHI3L1, DAPK1, DCN, DUSP6, EAPP, EFNB2, EYA2, FGFR1, FOXO4, GALNT10, GAS1, GOLGA8A, GOLGA8B, GPC4, HBP1, HMGCS2, HMOX1,
IGKC, KCNN4, KDM3A, KLF6, PAN2, PLAT, PSAP, PTN, RPL38, SEMA6A, SLC1A1, SLC25A16, SNHG32, SOX4, ST3GAL5, STAR, STX1A, SULT1C2, TNFSF10, TPR, VCAM1, ZC3H15, ZNF292

Decreased expression (46):
CAMK2N1, CCL2, ARHGDIB, DUSP14, CDC25A, FGFR3, FOSL1, SNX10, CTSZ, LAMA3, RGCC, MAT2A, GRIA2, SERPINA1, PI3, TDO2, HOPX, APOH, PLAC8, TWF1, PHLDA2, HLA-DQA1, SERPINA6, SLPI, GADD45B,
KLK10, RTN1, ABAT, SLC6A14, A2M, ECM1, CXADR, FGA, RRS1, DDIT4, GNAS, CLIC5, HLA-DQB1, DKK1, AREG, TACSTD2, PHLDA1, AQP3, HSPA1A, DERA, ALB
